Gene list: CPC002 HA1E 24H-u 99194 maleate-10.0
Species: Homo sapiens
Database: Enrichr library LINCS L1000 Chem Pert
Set type: genes differentially expressed after treatment with a drug or compound
Resource: https://clue.io/

Up-regulated or higher (90):
- ACTL6A (actin like 6A)
- ALDH1A3 (aldehyde dehydrogenase 1 family member A3)
- ANKRA2 (ankyrin repeat family A member 2)
- AP2B1 (adaptor related protein complex 2 subunit beta 1)
- ARHGEF12 (Rho guanine nucleotide exchange factor 12)
- ATP1B1 (ATPase Na+/K+ transporting subunit beta 1)
- BICD2 (BICD cargo adaptor 2)
- BRD3OS (BRD3 opposite strand)
- CAD (carbamoyl-phosphate synthetase 2, aspartate transcarbamylase, and dihydroorotase)
- CALY (calcyon neuron specific vesicular protein)
- CCP110 (centriolar coiled-coil protein 110)
- CDK10 (cyclin dependent kinase 10)
- CEP76 (centrosomal protein 76)
- CMAS (cytidine monophosphate N-acetylneuraminic acid synthetase)
- CPD (carboxypeptidase D)
- CTNNAL1 (catenin alpha like 1)
- CYP2E1 (cytochrome P450 family 2 subfamily E member 1)
- DBI (diazepam binding inhibitor, acyl-CoA binding protein)
- ETS1 (ETS proto-oncogene 1, transcription factor)
- FASTKD5 (FASTK mitochondrial RNA regulator 5)
- FOXM1 (forkhead box M1)
- GGTLC1 (gamma-glutamyltransferase light chain 1)
- GRK6 (G protein-coupled receptor kinase 6)
- HFE (homeostatic iron regulator)
- HSPG2 (heparan sulfate proteoglycan 2)
- IDUA (alpha-L-iduronidase)
- IFNAR1 (interferon alpha and beta receptor subunit 1)
- IFT122 (intraflagellar transport 122)
- IGHMBP2 (immunoglobulin mu DNA binding protein 2)
- IL16 (interleukin 16)
- ITGA2B (integrin subunit alpha 2b)
- ITGB1BP1 (integrin subunit beta 1 binding protein 1)
- KAT8 (lysine acetyltransferase 8)
- KATNA1 (katanin catalytic subunit A1)
- KCNJ5 (potassium inwardly rectifying channel subfamily J member 5)
- KRT4 (keratin 4)
- LSM14A (LSM14A mRNA processing body assembly factor)
- MARS1 (methionyl-tRNA synthetase 1)
- NFKBIB (NFKB inhibitor beta)
- NOP14-AS1 (NOP14 antisense RNA 1)
- NPEPL1 (aminopeptidase like 1)
- NPHP4 (nephrocystin 4)
- NR3C1 (nuclear receptor subfamily 3 group C member 1)
- NR4A2 (nuclear receptor subfamily 4 group A member 2)
- PAX4 (paired box 4)
- PCBD1 (pterin-4 alpha-carbinolamine dehydratase 1)
- PCNA (proliferating cell nuclear antigen)
- PCSK2 (proprotein convertase subtilisin/kexin type 2)
- PGAM1 (phosphoglycerate mutase 1)
- PLCE1 (phospholipase C epsilon 1)
- PLEKHH3 (pleckstrin homology, MyTH4 and FERM domain containing H3)
- POLR1HASP (POLR1H antisense, pseudogene)
- PPIA (peptidylprolyl isomerase A)
- PPP1R14B (protein phosphatase 1 regulatory inhibitor subunit 14B)
- PRAMEF11 (PRAME family member 11)
- PRPF18 (pre-mRNA processing factor 18)
- PRPSAP2 (phosphoribosyl pyrophosphate synthetase associated protein 2)
- PSG3 (pregnancy specific beta-1-glycoprotein 3)
- PTMA (prothymosin alpha)
- RBKS (ribokinase)
- REEP4 (receptor accessory protein 4)
- RNF167 (ring finger protein 167)
- RPA1 (replication protein A1)
- RPAIN (RPA interacting protein)
- RREB1 (ras responsive element binding protein 1)
- SERPINB13 (serpin family B member 13)
- SIGLEC8 (sialic acid binding Ig like lectin 8)
- SNX11 (sorting nexin 11)
- SPICE1 (spindle and centriole associated protein 1)
- SYNRG (synergin gamma)
- TJAP1 (tight junction associated protein 1)
- TM4SF1 (transmembrane 4 L six family member 1)
- TNFRSF9 (TNF receptor superfamily member 9)
- TXNRD1 (thioredoxin reductase 1)
- USP15 (ubiquitin specific peptidase 15)
- WSB1 (WD repeat and SOCS box containing 1)
- YME1L1 (YME1 like 1 ATPase)
- YRDC (yrdC N6-threonylcarbamoyltransferase domain containing)
- ZNF148 (zinc finger protein 148)
- ZNF783 (zinc finger protein 783)
- ZNF839 (zinc finger protein 839)
- ZNF84 (zinc finger protein 84)
- ZNF93 (zinc finger protein 93)
- ZNHIT1 (zinc finger HIT-type containing 1)
- ZNRF4 (zinc and ring finger 4)
- ZP2 (zona pellucida glycoprotein 2)
- ZRSR2 (zinc finger CCCH-type, RNA binding motif and serine/arginine rich 2)
- ZSCAN12 (zinc finger and SCAN domain containing 12)
- ZSCAN16 (zinc finger and SCAN domain containing 16)
- ZYX (zyxin)

Down-regulated or lower (58):
ABHD2 ABHD5 ADCY2 AGAP2 ALPK3 AMPD2 APRT AQP1 ARHGAP25 ARID1A ARTN ATPAF2 ATXN7L1 BLNK BLOC1S1 BNC2 C6orf62 CACNB1 CAPRIN2 CCDC33 CCL18 CCL5 CENPM CEP85 CETN3
CMPK1 CNGB1 COQ8A CPNE3 CPS1 CPS1-IT1 CRB1 CSNK1G1 CSTF1 DEPDC5 DHRS12 DSCR4 EHD1 EHMT1 EML3 EPB41L2 ERG FEN1 FGFR2 GH1 GULP1 H2AC11 HADHB HCG4B HESX1
MAST2 MELK MYDGF NPEPL1 PLXND1 PPP1R17 PUM2 QTMAN
